# LJP005 HA1E 24H-mitoxantrone-3.33

Organism: Homo sapiens
Source: Enrichr library LINCS L1000 Chem Pert
Set type: genes differentially expressed after treatment with a drug or compound
Resource: https://clue.io/

Up-regulated or higher (125):
- HP (haptoglobin)
- REEP5 (receptor accessory protein 5)
- CD46 (CD46 molecule)
- CAST (calpastatin)
- TMEM50B (transmembrane protein 50B)
- CYB561 (cytochrome b561)
- NR2F1 (nuclear receptor subfamily 2 group F member 1)
- XIST (X inactive specific transcript)
- EPHX1 (epoxide hydrolase 1)
- CXCR4 (C-X-C motif chemokine receptor 4)
- RBP1 (retinol binding protein 1)
- IL1RN (interleukin 1 receptor antagonist)
- COL1A2 (collagen type I alpha 2 chain)
- TRBC1 (T cell receptor beta constant 1)
- PGGHG (protein-glucosylgalactosylhydroxylysine glucosidase)
- LTA4H (leukotriene A4 hydrolase)
- PRKACB (protein kinase cAMP-activated catalytic subunit beta)
- H1-2 (H1.2 linker histone, cluster member)
- CLEC11A (C-type lectin domain containing 11A)
- GPR37 (G protein-coupled receptor 37)
- GPM6B (glycoprotein M6B)
- PRSS21 (serine protease 21)
- KYNU (kynureninase)
- DAZAP2 (DAZ associated protein 2)
- GLUL (glutamate-ammonia ligase)
- ARHGAP32 (Rho GTPase activating protein 32)
- APOC2 (apolipoprotein C2)
- PTGS1 (prostaglandin-endoperoxide synthase 1)
- CXADR (CXADR cell adhesion molecule)
- ASPN (asporin)
- CDH11 (cadherin 11)
- NR4A2 (nuclear receptor subfamily 4 group A member 2)
- CFI (complement factor I)
- RGS5 (regulator of G protein signaling 5)
- VAV3 (vav guanine nucleotide exchange factor 3)
- F11R (F11 receptor)
- THBD (thrombomodulin)
- TSPAN13 (tetraspanin 13)
- SH3BGRL (SH3 domain binding glutamate rich protein like)
- CAV1 (caveolin 1)
- TMEM231 (transmembrane protein 231)
- VEGFA (vascular endothelial growth factor A)
- COL3A1 (collagen type III alpha 1 chain)
- CP (ceruloplasmin)
- CTSO (cathepsin O)
- MXI1 (MAX interactor 1, dimerization protein)
- CSTA (cystatin A)
- IGFBP5 (insulin like growth factor binding protein 5)
- MT1E (metallothionein 1E)
- MT1F (metallothionein 1F)
- ABCA1 (ATP binding cassette subfamily A member 1)
- TYROBP (transmembrane immune signaling adaptor TYROBP)
- PCDH17 (protocadherin 17)
- HES1 (hes family bHLH transcription factor 1)
- SERPINA3 (serpin family A member 3)
- CHI3L1 (chitinase 3 like 1)
- MAOA (monoamine oxidase A)
- COL4A5 (collagen type IV alpha 5 chain)
- PDE2A (phosphodiesterase 2A)
- MMP9 (matrix metallopeptidase 9)
- SELENOP (selenoprotein P)
- SERPINF1 (serpin family F member 1)
- NEBL (nebulette)
- BCHE (butyrylcholinesterase)
- PCSK1 (proprotein convertase subtilisin/kexin type 1)
- TSPAN7 (tetraspanin 7)
- ENPP2 (ectonucleotide pyrophosphatase/phosphodiesterase 2)
- ISYNA1 (inositol-3-phosphate synthase 1)
- CD9 (CD9 molecule)
- PLVAP (plasmalemma vesicle associated protein)
- GM2A (ganglioside GM2 activator)
- SH3BGR (SH3 domain binding glutamate rich protein)
- ADH1B (alcohol dehydrogenase 1B (class I), beta polypeptide)
- NGRN (neugrin, neurite outgrowth associated)
- SERINC5 (serine incorporator 5)
- TP53TG1 (TP53 target 1)
- PTN (pleiotrophin)
- IFITM1 (interferon induced transmembrane protein 1)
- IDS (iduronate 2-sulfatase)
- DNAJC12 (DnaJ heat shock protein family (Hsp40) member C12)
- HMGN5 (high mobility group nucleosome binding domain 5)
- CLU (clusterin)
- TMBIM6 (transmembrane BAX inhibitor motif containing 6)
- SERPING1 (serpin family G member 1)
- PTPRC (protein tyrosine phosphatase receptor type C)
- TNNT1 (troponin T1, slow skeletal type)
- EIF5A (eukaryotic translation initiation factor 5A)
- NTS (neurotensin)
- HSD11B1 (hydroxysteroid 11-beta dehydrogenase 1)
- DDR2 (discoidin domain receptor tyrosine kinase 2)
- ANGPTL2 (angiopoietin like 2)
- SCNN1A (sodium channel epithelial 1 subunit alpha)
- TPP1 (tripeptidyl peptidase 1)
- YWHAZ (tyrosine 3-monooxygenase/tryptophan 5-monooxygenase activation protein zeta)
- ALDH5A1 (aldehyde dehydrogenase 5 family member A1)
- CFD (complement factor D)
- COL6A3 (collagen type VI alpha 3 chain)
- RARRES2 (retinoic acid receptor responder 2)
- A2M (alpha-2-macroglobulin)
- PRKAR2B (protein kinase cAMP-dependent type II regulatory subunit beta)
- HSP90B1 (heat shock protein 90 beta family member 1)
- MT1H (metallothionein 1H)
- CDC42BPA (CDC42 binding protein kinase alpha)
- ROBO1 (roundabout guidance receptor 1)
- TXNIP (thioredoxin interacting protein)
- SELENBP1 (selenium binding protein 1)
- TF (transferrin)
- TMT1A (thiol methyltransferase 1A)
- MT1M (metallothionein 1M)
- LGALS3 (galectin 3)
- STC1 (stanniocalcin 1)
- SPARCL1 (SPARC like 1)
- RBP4 (retinol binding protein 4)
- H4C3 (H4 clustered histone 3)
- FMO2 (flavin containing dimethylaniline monoxygenase 2)
- EMP1 (epithelial membrane protein 1)
- AQP9 (aquaporin 9)
- FGFR3 (fibroblast growth factor receptor 3)
- SCPEP1 (serine carboxypeptidase 1)
- NPDC1 (neural proliferation, differentiation and control 1)
- AQP1 (aquaporin 1 (Colton blood group))
- FABP4 (fatty acid binding protein 4)
- ASAH1 (N-acylsphingosine amidohydrolase 1)
- UBE2B (ubiquitin conjugating enzyme E2 B)
- SHANK2 (SH3 and multiple ankyrin repeat domains 2)

Down-regulated or lower (86):
MELK SYNCRIP RRAS2 SEPTIN11 CLTA KPNB1 CXCL14 FZD7 CDKN3 RBPMS H2AX CYTL1 PLK1 BASP1 UBE2I USP22 TLE1 TCN1 DUSP5 RPL36AL TIMM9 CRK SFN HNRNPDL CENPA
NXN MARCKS PUF60 KCNJ16 XBP1 POLE2 YWHAE MRPL12 FBL TNFRSF11B CBX1 HOXB7 TUBB4B PFKP HOXA10 UBE2S RNPS1 PSMD3 BLVRA DLC1 TM4SF1 ACLY IGFBP4 ATP1B1 DKK1
FHL2 CD24 DNAJB1 GNAS CCNA2 FAM30A HSPA8 LPIN1 ALDH1A1 CDC42EP3 KRT10 PCNA CEACAM5 SPINK1 HOXC6 POU2AF1 SPTLC2 HMGCS1 LASP1 STUB1 U2AF1 CDC25B DDX3Y FOSL1 SCAND1
JMJD6 WDR6 NUP62 CDC25A NOP56 USP1 DLGAP5 CYP1B1 EIF5A DPP4 PLK2
